Gene list: Multi-Phenotype P38 Adoptive Immunotherapies GSE114087 1
Species: Mus musculus
Database: Enrichr library RNAseq Automatic GEO Signatures Mouse
Study: GSE114087
Set type: genes differentially expressed between conditions of a GEO RNA-seq study

Up-regulated or higher (250):
H2-DMa, Tsc22d3, Ccm2, Foxo1, Zfp791, Cyria, Il16, Afmid, Muc6, Arhgef40, Rtkn2, Vasn, Mettl17, Usp6nl, Gba2, Idua, Pdcd4, Nlgn3, Tbc1d24, Gm9821, Gtf2i, Cpq, Zer1, Fam193b, Zfp658,
Trip6, Pex26, Fcrla, Acrbp, Arhgap45, Bank1, Dapl1, Erp27, D930048N14Rik, AC109138.1, Tex9, Stx1a, Gpnmb, Sema4b, Egfl8, Stk38l, Wwc2, Wasl, Lpar2, H2-Eb1, Rhobtb2, Il7r, Enc1, Dmac2, Pnisr,
Cbx7, Fam168a, Map4k2, Rgs10, Ccdc157, Tnnt3, Slc12a7, Tmem191, Pld4, Arhgap27, Tgfbrap1, Sack1f, Atp1a3, Gm15821, Dst, Plcg1, Cd209c, 4833420G17Rik, Ankrd46, Sall2, Sh3tc1, Gtf2ird2, Izumo1r, Nfatc2, Clcn2,
Hmgn3, Hpcal1, Il11ra1, Per3, Tnfrsf13c, Inf2, Col11a2, Limk1, Akap8l, Man2a2, Tom1l2, Ulk3, Plekhg2, P2rx4, B3galt5, Arid3b, Stk10, Uvssa, Rnf167, Tmie, Krabd3, Slc36a1, Cd79b, Usp29, Mrtfa,
Kifc2, Cnr2, Rarg, Col7a1, Ap3m2, Ncoa1, St6gal1, Hvcn1, Treml6, Flt3l, Socs2, Cln3, Gm28035, Csk, Angptl2, Tgfbr3, Asic3, B3gnt8, Snx30, Nfic, Gm20605, Atp6v1g2, Lef1, Ffar2, Zfp273,
Hmg20a, Slc11a2, Nisch, Tgtp1, Syne1, Hsd3b7, C130050O18Rik, 2810021J22Rik, Art4, Als2cl, Ttll3, Abr, Ints6l, Ripor1, Ccdc39, Fam43a, Mcoln1, Mcoln3, Iqce, Dclk2, Myo1b, Spred2, Rflnb, Csf2ra, Niban3,
Hs6st1, Rere, Zscan2, Fry, Zmynd8, Sv2a, Dnm2, Pik3c2b, Cacnb1, Usp20, Tmem51, Hsdl1, Rhobtb1, Glis2, Tlr12, Pip5k1c, Tmem176a, Rassf4, Sipa1, Cdk3, Scrib, Kcnh2, Iffo1, Dnase1l2, Map3k4,
Plekho1, Dnajc6, Arid5a, Fcgrt, Snx32, Lrrc75b, Syne2, Arap3, Ggcx, Zfp14, Siglecg, Gabbr1, Ar, Carns1, Spo11, Cubn, Lyl1, Vamp1, Mks1, Ppox, Stard8, Gbp8, Celsr2, Ldb1, Rapgef4,
Il15, Prr12, D630039A03Rik, Adgrg5, Itgb1bp2, Rhbdf1, Plekhn1, Cbx8, Spaca6, Cic, Klf10, Perm1, Abca3, Dennd1c, Polg, Phldb1, Dbp, Prrt2, Klrb1f, Cacna1a, Arhgef4, Tctn1, Gdpd3, Prrt1, Sec31b,
Lrrn4, Sap25, Spns3, Tet1, Fgf2, Ppp4r1l-ps, Map3k14, Capn3, Camkk1, Sfi1, Zmym6, H2-DMb1, Ankrd13b, Accs, Ldlrap1, Cd22, Zfp512b, Ffar1, Cc2d2b, Rasal3, Foxo3, Lbh, Znrf1, Phf1, Zfp970

Down-regulated or lower (250):
Ap2m1, Arhgap19, Phlda1, Anp32e, Osgin2, Bcap29, Ndufaf8, Pak1ip1, Rab1a, Tcea1, Nabp1, Mis18a, Spp1, Fam78b, Uqcrfs1, Mcfd2, Arl5a, Psma4, Dph6, Elp4, Cdkn2b, Speer1e, Kdelr2, Spcs3, Gzme,
9530068E07Rik, Naa12, Cct2, Myo10, Cyc1, Slc33a1, Lrrc20, Pole3, Nme1, D030056L22Rik, Cct3, Fkbp5, Ghitm, Dad1, Pcyt1a, Eif1ax, Rpn1, Ran, Eomes, Lman1, Smim7, Smc2, Lin9, Bub1, Mrpl20,
Exosc9, Ncapg, Npnt, Tigar, Ddb1, Fen1, Txn2, Cd244a, Speer1f, Slc25a3, Tmem70, Snrpb, Prorp, Gabarapl1, Ppp1r2, Ube2e1, Hmgn2-ps, Pdia6, Vash1, Mrps7, Dynll1, Tnfrsf11b, Polr1c, Dnajb11, Mrpl15,
Mtfr1, Amotl1, Canx, Snrpb2, Atp5f1b, Wdr83os, Prpf38a, Usp1, Trav7-6, Gzmd, Tmx1, Trappc4, Trav14-2, Ndfip2, Taf15, Ywhaz, Gm5541, Sh2d1b1, Sin3b, Gm6565, Wdr89, Gzmf, Pop7, Grsf1, Ell2,
Slc25a5, Ccr5, Cul2, Gzmc, Armc1, Tmem167, Prf1, Arl1, Skp1, Nras, Itga1, Strap, Speer1h, Vma12, Cops5, Gmps, Prdx3, Pvrig, Snx16, Spire1, Cnbp, Stard7, Psmb7, Pola1, Odaph,
Snrpf, Srsf3, Elovl1, Sephs2, Gm10182, H2bc11, Selenos, Coxfa4l3, Ak6, Magoh, Ube2n, Sucla2, Ciapin1, Gstcd, Gm5844, Rpe, Cd36, Agps, Ccne2, H3c3, Fam185a, Gtf2h3, Mrpl17, Hspa5, Nkain1,
Psmd6, Pik3r6, Tmed9, Btbd10, Vcp, Agpat4, Serpinb9b, Stoml2, Mettl9, Vdac3, Dpagt1, Tmed2, Hspbp1, Hsp90b1, Nup50, Wdr12, Plod2, Ifitm3, Mrpl36, Mcm8, Tmem38b, Avil, Shoc2, Sec13, Siah2,
B4galnt2, Tasp1, Memo1, Cth, Cct7, Gm5641, Idh3a, Timcc, Aasdhppt, Gm10357, Rpl10, Nars2, Creld2, Ece2, Eif2s3x, Tomm22, Zmpste24, Ssr1, Ncapg2, Mmadhc, Actr2, Dcun1d5, Eif2s1, Ufm1, Iars2,
Pacsin2, Hikeshi, Psme2, Ppp2cb, Psmd14, Magt1, Rabl3, Slc31a1, Serpinb6b, Trappc13, Taf13, Calr, Rnaseh1, Serpinb9, S100a4, S1pr3, Rbm3, Dph3, Atp6v1a, H2ac8, Lman2, C1d, Derl1, Ifitm1, Ccp110,
Havcr2, Tex30, Magohb, Nudcd1, Atrip, Skic8, Dlat, Gm15280, Cdkn2a, Cct8, Mrps14, Alg9, Glmn, Psma5, Hrc, H2ac11, Gnpnat1, Gm10053, Cycs, Erh, Nhp2, Uchl3, Ehd4, Ybx3, Uchl5
